BRD-K45630356
Homo sapiens, Harmonizome dataset LINCS L1000 CMAP Chemical Perturbation Consensus Signatures

Set type: small molecule perturbation
Association: gene-small molecule associations by differential expression of gene following small molecule perturbation
Measurement: gene expression by L1000 assay

Increased expression (48):
- MEGF6 (multiple EGF like domains 6)
- GALR3 (galanin receptor 3)
- ANGPT4 (angiopoietin 4)
- AGRP (agouti related neuropeptide)
- ITGAE (integrin subunit alpha E)
- PRAMEF11 (PRAME family member 11)
- KCNN1 (potassium calcium-activated channel subfamily N member 1)
- ADAMTS13 (ADAM metallopeptidase with thrombospondin type 1 motif 13)
- PLA2G2E (phospholipase A2 group IIE)
- SEZ6L (seizure related 6 homolog like)
- MGMT (O-6-methylguanine-DNA methyltransferase)
- HTR1B (5-hydroxytryptamine receptor 1B)
- RPL3L (ribosomal protein L3 like)
- RCVRN (recoverin)
- TFDP3 (transcription factor Dp family member 3)
- KRT33A (keratin 33A)
- NPAP1 (nuclear pore associated protein 1)
- GNB1L (G protein subunit beta 1 like)
- LYZL6 (lysozyme like 6)
- AVPR2 (arginine vasopressin receptor 2)
- REXO5 (RNA exonuclease 5)
- PARP11 (poly(ADP-ribose) polymerase family member 11)
- CACNG1 (calcium voltage-gated channel auxiliary subunit gamma 1)
- ODF1 (outer dense fiber of sperm tails 1)
- GLRA2 (glycine receptor alpha 2)
- NXN (nucleoredoxin)
- SERPINI2 (serpin family I member 2)
- SMPD2 (sphingomyelin phosphodiesterase 2)
- KREMEN2 (kringle containing transmembrane protein 2)
- GABRB2 (gamma-aminobutyric acid type A receptor subunit beta2)
- CATSPERG (catsper channel auxiliary subunit gamma)
- CDON (cell adhesion associated, oncogene regulated)
- DENND6B (DENN domain containing 6B)
- SH3TC1 (SH3 domain and tetratricopeptide repeats 1)
- OR10J1 (olfactory receptor family 10 subfamily J member 1)
- DISC1 (DISC1 scaffold protein)
- KCNE1 (potassium voltage-gated channel subfamily E regulatory subunit 1)
- PACS1 (phosphofurin acidic cluster sorting protein 1)
- CADM3-AS1 (CADM3 antisense RNA 1)
- RPL10L (ribosomal protein L10 like)
- SYNGR4 (synaptogyrin 4)
- GRPEL1 (GrpE like 1, mitochondrial)
- LRIT1 (leucine rich repeat, Ig-like and transmembrane domains 1)
- CRISP1 (cysteine rich secretory protein 1)
- VPS53 (VPS53 subunit of GARP complex)
- THSD4 (thrombospondin type 1 domain containing 4)
- SPMAP2 (sperm microtubule associated protein 2)
- BTNL2 (butyrophilin like 2)

Decreased expression (37):
RNF167 CELF3 ZNF646 MYL10 CLSTN3 CNPY4 TOX3 NFATC3 CTNNA2 USP16 ACAD10 DNA2 ELAVL3 NVL EIF4G2 FUZ GOLIM4 PLPP1 COPB1 MLXIPL HOXB3 GP1BB ARHGAP44 COXFA4L2 SETD1A
DCLK1 CHD8 MAN2B1 MC1R ZNF205 SRC BCL2 SELENOP CD226 OLFM1 ARL4D DST
